C6
Homo sapiens, Harmonizome dataset LINCS L1000 CMAP CRISPR Knockout Consensus Signatures

complement component 6. This gene encodes a component of the complement cascade. The encoded protein is part of the membrane attack complex that can be incorporated into the cell membrane and cause cell lysis. Mutations in this gene are associated with complement component-6 deficiency. Transcript variants encoding the same protein have been described.[provided by RefSeq, Nov 2012] (NCBI Entrez Gene Database, 729)

Link: https://ncbi.nlm.nih.gov/gene/729
Set type: gene perturbation
Association: gene-gene associations by differential expression of gene A following perturbation of gene B
Measurement: gene expression by L1000 assay

Increased expression (248):
TXLNA, FKBP11, HERPUD1, KRT14, SSBP2, HMGCS1, PLK2, METRN, TCN1, PMP22, CD14, ASS1, GNAS, GOLGA8A, NRCAM, CA12, MAGEA3, MT1X, CRYAB, SCRG1, GRIA2, PAN2, SLPI, ALOX5, CXCL8,
KRT17, SCGB2A2, POU2AF1, AKAP8, CX3CR1, ZNF91, NEAT1, JMJD6, GOLGA8H, ASNS, VSIG4, LTF, RHOBTB3, CHI3L1, CD163, PLAAT3, C1QB, TPSAB1, IRF4, PLK1, JCHAIN, CHI3L2, COMT, TXNIP, KRT7,
SLC2A5, CAPN3, JUNB, GPRC5B, DHRS2, CHST11, KRT16, PNMA2, CSRP3, PI3, U2AF2, CA2, CXCL5, TNFRSF17, GFAP, LYPD3, ZNF83, KRT6A, SERPINB2, HBD, TNIK, TPD52L1, TIMM22, ARPP19, DNAJB2,
CNR1, MUC5B, PEG10, IL32, SLC1A3, KLF10, PLTP, TSKU, PDE4DIP, KRT6B, RELB, CDC20, POSTN, AGAP1, PGGHG, MAGEA12, PDZK1IP1, IQGAP2, ITGB4, FCGR2A, STAB1, ALDH1A1, FBXO11, MAF, HSPB1,
TENT5A, PKD1P1, MMP7, CXCL13, CD70, S100A8, CXCL1, SYNM, KLHL41, MBOAT7, PRKCA, PLBD1, MT1E, DNAJB9, RUNX3, TMEM45A, HCLS1, PLAGL1, FOXO1, AK1, C1QA, IRS2, F13A1, NAMPT, NPIPA1,
TMPRSS4, SPRR1B, TNNT1, FXYD5, RCAN1, GATM, SLC2A1, MEOX2, XYLT1, ZIC1, MYBPC1, FAM117A, TWIST1, PLEKHB1, TFPI2, CTSD, PMP2, DUSP14, MPPED2, USP3, CHPT1, RRAGD, FSCN1, MED1, AIM2,
PTER, HMOX1, ACSL1, MTCL1, EGR1, PHLPP1, RSRC2, MAZ, MYOT, CKAP4, CAPRIN2, GALNT1, PNISR, PITX3, RAB8A, VCAM1, VPS37B, AUH, S100A7, PPIC, DMPK, SLN, TYMS, BCL3, COCH,
DRC9, GALNT2, TTN, RALGDS, SPATA20, CPA3, CORO2B, CDK5RAP3, KLK6, SLC38A1, GRB14, IGFBP6, KRT10, PARP12, CKMT2, PLXND1, DDIT3, TLE4, MAN1C1, ACTA1, WASHC4, NCOA3, FNDC3B, SOX9, TRIM29,
PPP1R15A, IGLL1, HK2, UBE2S, FCGR2B, DDX17, MYO7A, RAP2B, SERPING1, ATP6V0E2, CPSF4, SOD2, EMP3, MID1IP1, STK32B, KLK10, PIEZO1, LHFPL2, S100B, HSPA2, KLF2, DUSP2, PILRB, RABAC1, LY6D,
HMG20B, MIA, C1R, CLCN4, MB, ACADVL, TGFB1I1, ITGAM, PRUNE2, MT2A, GSTK1, ZCCHC8, MXRA5, PGBD5, NCOR2, SYNE3, S100A9, SCAF4, PDLIM4, FAM30A, TNFRSF12A, CTSL, CLUH

Decreased expression (250):
SPRED2, NUDT9, CDH1, ARG2, ACAT2, FZD6, DPYSL3, C7, C4BPA, LOXL1, MPZL2, CEP15, CYP4B1, LGALS13, EPCAM, FABP1, AZIN1, TSPYL5, CACNA2D2, SDC2, SFTPA2, NKX2-1, IARS2, CPE, CPVL,
ASRGL1, TBC1D9, CEBPA, ESRP1, RRAGA, ALCAM, LAMP3, PBX3, MSMB, AHCY, GPC3, TMEM38B, TCF21, COMMD8, ALPL, APOA2, DHRS3, RGS5, CPB1, UGT2B28, LTB, PTGS2, CCL20, AGTR1, CDCA4,
DHCR7, ACP3, SFRP1, SFTPC, FILIP1L, PPP2R5C, ASF1A, FXYD6, ALDOC, SIVA1, ANXA3, SPTSSA, TSPAN8, CYP2B6, NINJ2, BANK1, AHSG, ASCL1, MRS2, COPS4, CEACAM5, PITPNC1, AREG, CETN2, SLC1A1,
RAPGEF5, ZBTB18, TDP2, RAB32, EXPH5, COL1A2, LSM5, CDC42EP3, BPHL, IL1R1, DHCR24, CXADR, GLB1L2, APLP2, SEPTIN10, PID1, ESRP2, TMSB15A, G3BP2, NFU1, PCLO, APOB, DAXX, HAT1, MSH2,
NPY1R, MAP7, SMARCA1, ANKS1B, PNMA1, GET1, STEAP1, PDIA6, LGALS3BP, IFNGR1, PTK2, COLEC11, RCN2, DUOX1, HYOU1, DCXR, ARMCX2, BEX1, CD93, AKR7A3, DMBT1, NCAPD3, MYO1B, SEC23A, HSBP1,
ERLIN2, CD200, CNOT8, MECOM, TNS1, RAD51AP1, CDS1, SRC, SPAG16, ADGRF5, SPART, CEMIP, UGP2, LRP4, PLA1A, LMO3, THYN1, PARM1, SPARC, LYZ, APOH, ACOT7, ST14, PCCA, PUDP,
RUVBL1, OIP5, DYRK3, ADD3, SH3YL1, CALCA, MRPL13, BSPRY, WFDC1, SPRY4, APOM, ATP10B, TXNDC9, CAST, SLCO3A1, LAMP5, RBMX, PPP1CB, CRYZ, SPARCL1, NEDD9, ENPP1, CES1, IFT57, H2AZ2,
RAB25, ATIC, TMEM14B, CTBP2, MTFR1, GPRC5C, CTNNAL1, APOA1, LANCL1, DCPH1, OLFM1, ESD, HMGB3, FZD5, PCSK1N, GSTO1, CEBPD, SERPINB6, RIPK4, ACVR1, LGALS1, XRCC5, CALD1, RBBP8, PEX3,
NGRN, C11orf58, CD1C, MAPKAPK3, CCT2, ELK3, CCNE2, SALL2, ARHGAP29, CEACAM6, HSD11B1, FGFR3, IL15, PCYOX1, ADI1, RPRD1A, MAD2L1, POU5F1B, CRLF1, AFP, NUDT21, PGAP1, H2AC25, OAT, PCBP1,
SORT1, INSIG1, ASH2L, P4HA1, SC5D, RAMP3, CD300A, ALB, SKIC8, GRAMD1C, FBXO28, LPXN, CD320, ESR1, CR2, ACP5, RPS6KA2, MTARC1, F2RL1, ACOX2, GCC2, KIF18A, GLO1, GPR183, ISG15
